Organism: Homo sapiens
Source: Harmonizome dataset CMAP Signatures of Differentially Expressed Genes for Small Molecules
Set type: small molecule perturbation
Association: gene-small molecule associations by differential expression of gene following small molecule perturbation
Measurement: gene expression by microarray

Increased expression (100):
ABCA2, ABCC2, ACTG2, ADAP1, AHI1, AKT3, AMPD1, APBB2, APOD, APOL2, APOM, ATN1, BMP2, BMP2K, C3, CACNB2, CDC5L, CDK13, CDKN2D, CEP250, CNPY4, CTSF, DHX34, DRD2, EGFR,
ESR1, FBLN1, FEM1B, FLOT1, FRMD8, GAMT, GLYR1, GNB3, GPR143, GPRC5B, GSDMB, HBEGF, HDAC7, HLA-DPA1, HSD17B14, IKBKB, KCNQ3, KLF3, KLK7, LAMC2, LGALS2, LOC647070, LYPD3, LZTS3, MIA2,
MICAL1, NDE1, NEK1, NRTN, PEX16, PGBD5, PHLDB1, PLAGL1, PPFIA3, PPIL2, PTGES, PVR, RAC2, RASAL2, RB1, REPS1, RETN, RGS10, RGS3, RIN1, RUNDC3B, SCHIP1, SCN11A, SDC3, SH3BP2,
SLC2A11, SLC35E2A, SNTA1, SNX13, SPIDR, SSBP1, TAF4B, TAFAZZIN, TASL, TBC1D17, TBC1D5, TGFBR2, TONSL, TRIM14, TSPAN9, TUBGCP3, UBE2I, USP18, VN1R1, XRCC4, ZC3H7B, ZNF510, ZNF93, ZSWIM1, ZW10

Decreased expression (98):
SCML1 MMP9 H2BC4 BCL9 MRM1 LRP6 RAB33B ATAD3A AXIN1 ARHGAP10 KATNIP TWF2 ZNF571 POLR1B RFWD3 DGCR11 H1-3 NKAIN1 ANKFY1 DNAJC3 LZTFL1 PRPH PRRG2 TRMT2B RFX7
SKA1 RIGI SIL1 ZNF652 NFE2L3 FBXO31 MATK CHPF ZNF91 ZFTA IGSF1 TANC2 MAFB ABHD18 CD302 JADE3 KCNMB3 SLC12A9 CHML CHST11 NDUFAF7 WDR76 PFDN6 C1orf35 GUSBP3
HIRA SLC2A6 SHARPIN ZNF675 GSTM2 RPL13P5 LOC730101 FAAH TRPM4 DVL1 IFT22 IL4R IGFBP6 ZNF350 MAP3K20 CYP26A1 PCDHB3 NABP2 CLCN2 SGTA ATP13A2 SLC9A2 ZNF611 ZNF7 CDK3
SUPT3H SSR3 PIK3R2 BBC3 GINS4 ACVR2B ZBTB40 WDR91 PYCR3 SIDT1 EPB41L5 KCTD15 CWC25 LNPEP FCHO1 PLIN3 TSPYL2 SEMA4D ALKBH4 PHC1 FBXW7 HECTD3 GMIP

Gene list: fenoprofen-3412
